Organism: Homo sapiens
Source: Harmonizome dataset LINCS L1000 CMAP Signatures of Differentially Expressed Genes for Small Molecules
Set type: small molecule perturbation
Association: gene-small molecule associations by differential expression of gene following small molecule perturbation
Measurement: gene expression by L1000 assay

Increased expression (24):
- IGFBP2 (insulin like growth factor binding protein 2)
- H2BC5 (H2B clustered histone 5)
- H1-0 (H1.0 linker histone)
- SERPINE2 (serpin family E member 2)
- H2BC9 (H2B clustered histone 9)
- H2AC6 (H2A clustered histone 6)
- H2BC4 (H2B clustered histone 4)
- ST6GALNAC5 (ST6 N-acetylgalactosaminide alpha-2,6-sialyltransferase 5)
- H2BC12 (H2B clustered histone 12)
- MYBL1 (MYB proto-oncogene like 1)
- PNKP (polynucleotide kinase 3'-phosphatase)
- H2BC12L (H2B clustered histone 12 like)
- EEF1A2 (eukaryotic translation elongation factor 1 alpha 2)
- HMGB2 (high mobility group box 2)
- ZBTB18 (zinc finger and BTB domain containing 18)
- SHB (SH2 domain containing adaptor protein B)
- UGT2B15 (UDP glucuronosyltransferase family 2 member B15)
- CCNG2 (cyclin G2)
- GATA6 (GATA binding protein 6)
- ATP8A1 (ATPase phospholipid transporting 8A1)
- CDK7 (cyclin dependent kinase 7)
- H1-2 (H1.2 linker histone, cluster member)
- H2BC6 (H2B clustered histone 6)
- 1060P11.3

Decreased expression (17):
- RRS1 (regulator of ribosome synthesis 1)
- RBMS1 (RNA binding motif single stranded interacting protein 1)
- HSPH1 (heat shock protein family H (Hsp110) member 1)
- NAT1 (N-acetyltransferase 1)
- PODXL (podocalyxin like)
- S100A2 (S100 calcium binding protein A2)
- TCIM (transcriptional and immune response regulator)
- DNAJB1 (DnaJ heat shock protein family (Hsp40) member B1)
- CDC25A (cell division cycle 25A)
- TRAPPC3 (trafficking protein particle complex subunit 3)
- HSPA1A (heat shock protein family A (Hsp70) member 1A)
- SERPINH1 (serpin family H member 1)
- BAG3 (BAG cochaperone 3)
- JMJD6 (jumonji domain containing 6, arginine demethylase and lysine hydroxylase)
- BCHE (butyrylcholinesterase)
- AKR1C2 (aldo-keto reductase family 1 member C2)
- TLCD3A (TLC domain containing 3A)

Gene list: BRD-K97365803_-666_A375_6.0_h_10.0_um
